AA-62-HP31_1uM
Homo sapiens, Harmonizome dataset NIBR DRUG-seq U2OS MoA Box Gene Expression Profiles

Dose=1uM, Sapanisertib, FRAP1) Inhibitors;Phosphatidylinositol 3-Kinase delta (PI3Kdelta) Inhibitors;Mammalian Target of Rapamycin (mTOR;Phosphatidylinositol 3-Kinase gamma (PI3Kgamma) Inhibitors;Phosphatidylinositol 3-Kinase alpha (PI3Kalpha) Inhibitors targeting MTOR, PIK3CA, PIK3CD, PIK3CG (Novartis, 45375953)

Link: https://pubchem.ncbi.nlm.nih.gov/compound/45375953
Set type: drug perturbation
Association: gene-drug perturbation associations by differential expression of gene following drug perturbation
Measurement: gene expression by RNA-seq

Increased expression (476):
MT2A, NNMT, IL18, NPC2, ITM2C, RPL10A, RPL3, CTSB, RPS9, RPL13A, RPL28, RPL19, ZNF581, CD63, DEFB103B, SQSTM1, EIF1, RACK1, C19orf33, VIM, RPL7A, MT1E, EEF1D, GRN, TIMP1,
POLR1D, RPLP2, KISS1, RPL18, KRT18, RPS4X, MRPL13, RPS15, RPL37, UBC, NOP53, BLVRB, RPL36, SMIM29, SAT2, IMPDH2, RENBP, BEX2, FAU, S100A6, EIF3K, RPS3, MYCT1, SFTPA2, RPS5,
RSL24D1, RPL12, IGFBP7, RPL32, PFDN5, UBXN1, HEXA, CATSPER1, RPS11, RPL18A, UBALD2, RPS2, UBA52, RPL30, DMKN, ERGIC3, RPS10, GSTO1, RPS18, RNF181, CD44, RPL5, RPL15, RBMS2, NBEAL1,
BLOC1S1, HLA-E, MGST3, FTL, ETHE1, RPL35, RPL4, EIF3D, RNASEK, OPTN, ATP5MC2, ATRAID, SLC25A6, VAT1, RPL8, RPL29, RPL35A, RPL41, TXNIP, RPS8, RPP25L, C12orf57, DNPH1, TRIP6, LETMD1,
GLRX, VSTM1, CCN2, RPL14, COX6B1, CIRBP, RPS16, ABTB1, GABARAP, ABHD14B, ITGB5, RPS6, TMBIM6, EIF3L, HMGA1, EIF3M, MPG, PRDX5, RPS27, MRPL21, TRAPPC2L, APEX1, DDTL, TMEM256, UBXN6,
TMEM101, TOM1, MFSD2B, RPS7, URGCP-MRPS24, GPX4, IFI30, CSNK2B, LAMA1, SMAGP, PQBP1, ACTG1, WDR45, UROD, RPS26, RPL23, NLE1, NPM1, PPP1R15A, PABPC4, EVA1A, IGBP1, OCIAD2, RPL17-C18orf32, CUTA,
TPT1, SAA2, EEF1B2, CASP4, HSD17B14, PHC2, WDR13, GOLT1A, DDOST, YIPF3, PPP1R18, ZG16B, TXNL1, NOB1, MDK, MYL12B, NMRK1, HS1BP3, NDUFB11, GMFG, RPSA, LGALS3, CSTB, SPSB3, MT1H,
RPL9, HDAC5, VPS28, CCL20, LRP10, AIG1, TRAPPC6A, AKR1A1, CREBRF, BEX4, RRAS, EEF1A1, CDKN1C, RPP21, RPL7, RFNG, VEGFB, CLTA, VGF, COMTD1, KRT17, ATF4, CAV1, SLC41A3, POLR1E,
TSTD1, KDSR, CCDC142, C8orf82, RPS15A, DCDC2C, SPNS1, RPL27A, MZT2A, SLC27A1, ACD, AMTN, ATP6V1F, GRINA, SNRPD2, ALKBH7, MRPL10, SERF2, NATD1, ECI1, SH2D5, NT5C, TMEM258, RETREG2, ITGA3,
CCL3, PPP1R13L, PSG4, FUOM, ABHD14A-ACY1, EIF3H, COX5B, SELENOM, IFITM3, RPL6, CORO7-PAM16, CLEC1B, PSMD4, SYCE1L, MZT2B, COQ4, RPL36AL, YPEL3, NFKBIL1, MPST, CD22, CALCOCO1, PPP1R35, NENF, ANKRD1,
RGL2, LTAP1, MFGE8, DUSP12, PRR9, TMEM220, ZNF593, ESM1, SELENOH, RPL34, RBCK1, EGFL7, TRPT1, ETNK2, ZNF90, DLGAP4, NPDC1, CITED2, DPP7, PROS1, HGS, HTRA2, A1BG, LIMS2, TIMP2,
GDAP1L1, SLC11A1, AMDHD2, HCFC1R1, AURKAIP1, FAM177A1, PSMB4, EIF2S3, UBB, CCT8, PPP3CA, RPL26, TOMM20, MYL12A, ERP29, SSR3, CTSD, PODXL, FTH1, C6orf15, SSR4, TRMT112, RASGRF1, GDF15, RPL38,
MIMS2, REPS2, SPATA12, AXL, RNASE1, HBP1, CYSTM1, CNTNAP5, CTSA, LBX2, OSCAR, MYL6B, IFFO1, AVPI1, TGFB1I1, NDRG1, DDRGK1, OSER1, PSMB8, PMEPA1, DHX40, CSAG3, SYTL3, PHF24, HTRA1,
YPEL1, TNFRSF12A, KLHL24, FCGRT, FN1, TCEAL8, KNDC1, COX4I1, WASF2, LRRC75A, SP140, METTL27, TTLL3, YBX3, RPS25, GNPTG, PCBP2, MYO7A, MYO5B, MCRIP1, RELB, SLC29A3, GABARAPL1, PLEC, TMEM45A,
SLC2A3, LGALS1, GRHPR, TPM2, GPR176, MICOS13, RPS19, RAC2, RPL11, RPS17, FST, ZNF554, CCNB1IP1, CYTH2, CNPY2, SERPINE1, C11orf68, CCNI, RPS3A, DNMBP, LSM11, IFITM2, PGM5, CD59, GAB2,
SLAMF7, DYSF, PLCD3, NANOS3, SIRT2, SEMA4A, POLL, NACA, HID1, MARVELD1, ZNF33A, ZNF688, TMBIM4, C14orf93, SLC25A3, PBXIP1, UXT, TLCD5, BIRC7, GAA, LRRC41, SLC43A1, TRUB2, CDK7, AMIGO2,
MAGED2, TP53I3, TUBA3E, ADAMTS17, SPOCD1, TMEM59, PSME1, GPNMB, HRK, VPS13C, KDM6B, MAML3, EIF3F, UAP1L1, DPM3, METTL23, GAS6, DDIT3, ZNF114, RPS13, SCAND1, COX6A1, BCL6, NME1-NME2, CHRFAM7A,
SSBP4, HDDC3, BTBD2, ZFP36L1, ZDHHC4, ETV4, ABL2, LONP1, CYB5R1, HNRNPA1, KIFC3, SOX8, ARRDC1, APH1A, DRAP1, TRAF1, CTSF, ZNRD2, EIF4B, MFAP5, HLA-A, ATP5PD, DUSP5, MED29, CDIPT,
KCNH8, TMEM141, NSMCE1, TMEM86A, PRAF2, CUEDC2, COPRS, ETV5, PCLO, RGCC, POLD4, CPAMD8, NEDD9, SERINC3, BCDIN3D, LMBR1L, RPL23A, HSP90AB1, CLIC1, YPEL2, SNAPC2, JAK3, THBS3, SLC25A5, NDUFB5,
CHURC1-FNTB

Decreased expression (491):
JPT1 PDLIM1 DHRS2 DDIT4 HSPA1A PRDX1 SCD NDUFAF8 SDF2L1 TUBB4B DNAJA1 HNRNPAB TPI1 RRM2 CCNE1 FADS2 DTYMK TUBG1 ATP5MC1 ITGAE SRSF2 CYCS CDC6 FDFT1 EDN2
NME1 CXCL14 BIRC5 PGK1 PHLDA2 DNMT1 PGP PHGDH SH3D19 NOP56 MCM3 MAGED1 TFRC PFDN1 RRP36 COTL1 POLR3K KRT75 RANBP1 FEN1 TMSB4X SREBF1 XRCC6 FHOD1 MCM6
HMGCS1 MYBL2 CENPM SRSF7 PSMD2 CCT7 HNRNPA2B1 TOMM5 SIVA1 S100A10 CSE1L CRABP2 MELK EIF4A3 HNRNPD DNAJC9 GPT2 PSME3 POP7 MICOS10 HDGF UQCR10 RBM14-RBM4 NDUFS6 C11orf24
CEBPG DEF8 POLR2L LRR1 REXO2 SERPINH1 KRT80 PSMG3 ORC6 MYL6 TCF19 VCP KRT10 SUMO2 VPS72 E2F1 MTHFD2 IDH1 DNAJB1 RAB7B TACC3 SNRPA1 EBNA1BP2 GPC1 TFDP1
PSAT1 AKR1B1 CAVIN1 ATOX1 TUBA1B CCDC167 TRIM16 MAGEA3 AP1M2 TIMM8B NUDT15 SNRPG GINS4 ABCF1 UQCRQ CALM1 MPHOSPH6 COL1A1 ENO1 GLS2 DENR CDC123 CDC45 HSPE1 RFK
TXNL4A CHAC1 LRRC59 TIMM23 DYNLL2 TIMP3 GINS2 PSMB6 MTCH1 UBE2C PLCXD1 POLR2F ANAPC5 LSM10 PSMC3 PARK7 RBM8A LMNB2 STMN1 MRPL49 HES6 RUVBL1 CYB5A TPM1 THY1
CLSPN CCL26 EIF4EBP1 CRELD2 FASN NOLC1 CALB2 NAA38 PSMC5 YWHAQ XPO1 SDC1 HSPB1 HRCT1 HSPA5 PSMB5 DNAJC5 ESCO2 NUDC LDHA NUP62 PCMT1 SAR1A GNB1 SAE1
TSEN15 KRTAP2-3 AHSA1 ECHS1 SFXN5 ACOT7 IDI1 MAP7D1 FSCN1 WDR4 RAB5IF DPH3 DNAJC8 NOL12 COPS9 CENPX FKBP9 EDARADD FADD DAG1 NPPB PSMD8 DYNLL1 MESD GPATCH4
STRA6 TK1 KRT81 GSTM4 MTHFD1 HACD3 DHCR7 MCM7 SMIM12 CKS1B ILF2 CKAP4 CNDP2 MRPL14 UBL4A YWHAG SNRNP25 TYMS MKI67 MEA1 TRA2B CDCA5 CYB5B CENPO LOC112694756
BOP1 MSMO1 CAPN2 BABAM2 EIF4E2 LMNA PFDN2 HSP90AA1 BUD31 MYCBP PGAM4 KCNJ3 HSPBP1 ADRM1 FUS POP5 TOMM40 SDHAF2 ICMT APLP1 TIMM21 PPP2R2A ARF3 CNN3 ANAPC7
PDZD2 SOAT2 DHX15 SKA1 MRFAP1 FKBP4 TTF2 UBE2F SLC1A4 PPIF PBK CAPZA1 MCM4 DBI USB1 CRYAB RAN HIGD1A DGCR8 PCNA P4HA2 ZWINT NTHL1 PITPNB MAP1B
MPRIP CHORDC1 LETM1 CSTF3 EPDR1 GLO1 MAGEA4 SF3B5 LBHD1 CDKN3 PRDX3 PPME1 BRI3BP DPP3 PSMD1 HAUS8 STARD7 TAF6 SHCBP1 C1orf122 TIMM17A CA12 SEC61B LINC02762 ADIPOR2
MAPK1IP1L SMARCA4 TBCD TOMM22 CHAF1A FASTKD4 AURKA EIF2S1 MRPL30 SEPTIN2 HNRNPA3 RTCB ATP5MF USP5 KIF4A KIF5B NEFL NDUFB2 PKM CDC25A NXT1 C11orf96 DDX3X USP39 MTOR
ITGA5 ROMO1 ANXA2 MID1IP1 INAFM2 TXNDC5 TPM3 MFSD2A FKBP14 SLC7A11 ATP5F1E TIMCC KIF20B AAGAB MOB3B MCM5 HJURP GTF2A2 SRSF10 TACO1 CLPB ADGRG1 ATP5PF NUP93 TMSB15B
NUDT5 RFC5 CCT5 DCTPP1 PAFAH1B1 ZCCHC17 NES ERG28 BAG2 CCDC85C PPIL1 COX17 CLU CYB561 DHCR24 CENPW UBE2V2 PSMA4 ZXDB PSMC4 MRPS7 PLK2 MED27 UBE2T DDB2
ALDH1B1 CTPS1 SSBP2 PFKFB4 UQCC2 SLC5A6 TMEM37 HSPA1B URB2 MRPL33 RFWD3 CDC42EP3 COA1 PDXK AKIRIN1 ACO2 ZWILCH EIF3B SLBP LCTL FAR1 SRSF3 TMEM106C TUBA3C CDK2AP2
SLC39A9 MOB1A S1PR3 ADAT1 KIF2C DDIAS YKT6 NDUFA9 BNIP2 PPP6R1 CFAP20 PSMC3IP PRPF19 TMA7 CCND3 ASCC3 MTLN EXOC5 RDH11 EXTL3 FAM20B CDK1 CDKN2D SEC13 MRPS34
SEPTIN11 LMBR1 SPARC UBE2J2 CPSF2 C12orf75 ERVK3-1 NDUFS2 EED RNASE7 NOP2 PLCE1 MRPL41 TECR MRPL16 NADK DSN1 RNASE3 IMMP1L TNIK GRB2 SARDH SRMS RMDN3 TAF13
SLC31A1 PIK3R3 SNRPB GPRIN1 EFTUD2 ELOVL6 RASSF4 YBX2 QSER1 ALDH3A2 SLC25A4 SCAF1 CSK POMP MAGEA1 SRP14 BOLA2B MARCKSL1 CALM2 PRPF8 SAFB ATG4B ATG101 ATPAF2 MRPL20
BUB1B GMFB MRPS11 FDPS STARD4 PSMD3 WRAP73 PSMD11 PLEKHG4B SLC6A9 INTS7 POLR2D SNRPC RAD51C PDE12 LUC7L
